Notch1 Reciprocal Secretomes N1Icd GSE72404 3
Homo sapiens, Enrichr library RNAseq Automatic GEO Signatures Human

Study: GSE72404
Set type: genes differentially expressed between conditions of a GEO RNA-seq study

Up-regulated or higher (249):
HTR5A, KIAA1549L, ETS1, RFLNB, IFFO2, RBM24, CPPED1, PLXNA2, ADAM12, KALRN, EVA1A, KRT18, PTHLH, RGS4, MLXIP, ERFE, CSTB, TNFAIP3, FLT1, DBNDD2, HSPB8, NEURL1B, MCAM, LMCD1, EFNB2,
SNAI2, DYRK2, RGS16, ABTB3, MMP12, CYSTM1, TMCO5B, STX3, ST3GAL1, MSX2, LHFPL2, KLF9, GJA4, COL14A1, TSPAN15, ADAMTS2, ANGPTL2, DUXAP9, ESAM, SOX11, RASGRP1, CDH11, PLPPR4, BMP1, LGMN,
SV2C, KAZN, DTX4, SCG5, LAMA4, ALDH1A3, NNMT, LIMK2, DAAM2, ARHGAP24, ARHGDIB, SPRED2, ADORA2B, WNK4, KCNE4, TP53INP2, LURAP1L, TIMP1, EDNRA, LZTS1, OLFM2, RAB6B, RNF19B, UNC5B, RNF152,
ADAMTS5, KCNJ8, RASSF3, ITPR1, HEY1, ENC1, MYOM2, PKIG, FBLIM1, NMNAT2, CAMK1G, SDC2, CYTH3, ADAMTS15, EBF1, COBLL1, CYGB, CCND2, CYB5R1, KIAA1217, SP110, CA4, IL12A, KRTAP7-1, SLC12A6,
TRIML2, SLC6A12, SLC29A1, SRC, H4C8, LHX5, ZNF702P, NOTCH1, ACP5, MYC, KIF21B, SMTNL2, SSBP3, ICOSLG, MYO1D, GPR183, PLEKHB2, TIMP3, HECW2, CNGA3, SLAMF8, LOXL3, GCH1, RAB31, COL5A3,
FCRLA, ATP6V0E1, ZNF274, ROS1, LRRC32, TRIB2, AKAP12, PMP22, ANK1, JAG1, CCDC3, MB21D2, DUSP5, CTSC, RASSF4, LIMA1, SLC1A4, TM4SF19, ZNF699, TRIM9, FYN, PLXDC1, ALPL, POSTN, ITGA5,
ANKRD10, LAMB3, NREP, LRP4, HTRA3, VGLL3, HEYL, PDE10A, TRPC4, PKNOX2, PFDN1, MFAP2, EPB41L1, ZNF622, ADAMTS14, PLEKHG4B, CLDN14, AMOTL1, SUGCT, PALM2AKAP2, PDGFRB, GADD45A, ZNF275, BGN, B4GALT5,
SLC2A1, EAF1, GBX2, S1PR3, SYTL3, GRB10, PGF, COL27A1, PDE3A, BNC1, CUBN, ARHGAP26, ADGRF2P, ARHGEF7, ST7, EMILIN2, CCDC102B, INSIG1, EPS8, MOCS1, SORBS2, SPOCD1, FMOD, NEDD4L, CXXC5,
NAV2, OR7E19P, ABI3BP, TACC2, ZNF542P, ADGRF5, SH3RF1, KRT7, MEDAG, ADAMTS1, ZNF550, RRAGC, PDLIM3, DSP, FNIP2, CBLB, CDKN2B, SH2B3, SLC46A3, CAB39L, ABCC9, PTGFRN, ADAM23, DUSP1, SERPINB9,
PITPNM3, CFAP45, PPIF, TNFRSF21, KIT, DOCK9, TES, HBEGF, ENAH, ANKRD1, FJX1, FRMD8, ROR1, MARCKSL1, PCDH9, PHLDB2, AFAP1L2, CADM3, ZEB2, KCNK6, VSTM4, UAP1L1, ATP6V1B2, CCDC80

Down-regulated or lower (250):
ABCC3, ABCC4, ACO1, ADD3, ADGRA3, ADPGK, AKR1B1, ANLN, ANPEP, ANTXR1, ARHGAP11A, ARHGEF28, ASPM, ATAD2, ATP1B1, AURKA, BDKRB1, BDKRB2, BIRC3, BIRC5, BRCA1, BUB1, BUB1B, C1QTNF1, C1R,
C1S, C3, CADM1, CCN4, CCNA2, CCNB1, CCNB2, CCNI, CD44, CDC6, CDCP1, CDH6, CDK1, CEMIP, CENPF, CENPU, CEP55, CFH, CHAC1, CHN1, CHRM2, CIT, CKAP2L, CKS1B, CLDN11,
CLMP, CLSPN, CLU, CNIH3, COL12A1, COL13A1, COL15A1, COL16A1, COL4A5, COL4A6, COL7A1, CPED1, CSGALNACT1, CTDSPL, CTSK, DCN, DEK, DENND3, DEPDC1, DLGAP5, DLL4, DNAH5, DPP4, DPYSL3, DTL,
ECM1, EDNRB, EFEMP1, EFEMP2, EIF2AK1, EMP2, ERLIN1, ETS2, ETV1, ETV4, EXO1, EZR, F3, FAM20C, FANCI, FBLN1, FBLN5, FBXO5, FIBIN, FOXF1, FST, GALNT5, GAS6, GINS2, GREM1,
GREM2, HELLS, HGF, HIP1, HJURP, HMGA1, HMGA2, HMGB2, HMGN2, HMMR, IDS, IGF2, IGFBP5, IL1A, IRAK2, ITGA2, ITGA6, ITGB5, KANK2, KCNMA1, KIF11, KIF14, KIF23, KIF2C, KIF4A,
KNL1, KNTC1, LDB2, LMNB1, LMO7, LPAR1, LRIG1, LRP11, LRRC17, LRRC8C, LTBP1, LTBP2, MAN1A1, MANBA, MAP3K5, MCM4, MCM6, MCM7, MELK, MGST1, MITF, MMP2, MMS22L, MOXD1, MRC2,
MT1E, MT2A, MYBL1, NASP, NCAPG2, NCAPH, NFE2L3, NRG1, NSD2, NT5E, NTM, NUSAP1, OLFML3, OSBPL3, OXCT1, P3H2, PARP1, PARP4, PCDH18, PCOLCE, PDE4B, PDGFC, PDGFRA, PDIA4, PEG10,
PLAT, PLAU, POGLUT3, PRC1, PRR11, PRSS12, PSIP1, PTGS1, PTTG1, RAB3B, RACGAP1, RASGRF2, RBL1, RHOB, RIPOR3, RRM1, RRM2, S100A6, SCARA3, SDC4, SEMA3A, SEMA3C, SEMA6D, SERPINE2, SFRP1,
SHCBP1, SIM2, SKA1, SKA3, SLC11A2, SLC16A6, SLC35D1, SLC7A2, SMC2, SMC4, SMOC1, SOCS2, SOD2, SOX9, SPAG5, STAMBPL1, STC1, SVEP1, SVIL, SYT11, TACC3, TBX5, TCF19, TEK, TFPI2,
THSD4, TIMP2, TM4SF1, TMEM158, TMPO, TMTC1, TMX4, TNFRSF11B, TOP2A, TPBG, TPP1, TRHDE, TRIM55, TRPA1, TTK, TYMS, UHRF1, VAT1L, VEGFC, VWA5A, WDR76, WLS, WNT16, ZDHHC2, ZWINT
